Gene list: CPC015 HT29 6H-nonoxynol-9-10.0
Species: Homo sapiens
Database: Enrichr library LINCS L1000 Chem Pert
Set type: genes differentially expressed after treatment with a drug or compound
Resource: https://clue.io/

Up-regulated or higher (70):
ABCD3, ABI2, ADH5, AK2, ALDH7A1, ARHGAP28, ASRGL1, ATXN10, ATXN2L, BATF, C5, CA12, CAT, CBFA2T2, CCL25, CDH3, CDHR1, CLN5, CLPX, COCH, COL4A3, DICER1, DLGAP4, DNAH9, DNMT3L,
DSG2, EDA, ELAVL1, EPAS1, FGA, GORASP2, GYS1, HSPA1L, HTR3A, IFNGR1, IGLV6-57, IRS4, JUN, MAIP1, MNAT1, NAXD, NOTCH1, NPY4R, OGFRL1, OXA1L, POU3F2, PPFIBP2, PYGL, RBM15B, SMC1A,
SMYD3, SNCA, STX1A, TRIM13, ZNF783, ZNF787, ZNF79, ZNF839, ZNF93, ZNHIT1, ZNHIT2, ZNHIT3, ZNHIT6, ZP2, ZPBP, ZRSR2, ZSCAN12, ZSCAN16, ZYX, ZZEF1

Down-regulated or lower (30):
ATP2B2, IFNA2, HADHA, ASCC3, IMPG1, CTTN, XPNPEP2, LGI1, CCND3, DERA, ATP5F1D, CALM1, PAIP1, ITGB4, MAP3K3, SLC35F2, EGFR, EPS8L2, GNAT1, MIS18A, DHRS9, LRRC14, NOC2L, FHL2, HIP1R,
NENF, PNMA2, RPAP1, HMOX1, FASN
